Set: Genes Up-Regulated In Expression In Quadriceps Muscle Of Clcn1 Null Myotonic Dystrophy Mice (MOE430A Array) GSE14691
Species: Homo sapiens
Database: Enrichr library HDSigDB Human 2021
Study: GSE14691
Set type: gene signatures collected for Huntington's disease research
Resource: https://www.hdinhd.org/

Genes (348):
AACS, ABCC1, ABCG2, ABHD5, ACAA1, ACAA2, ACACB, ACOT1, ACOT2, ACOT9, ACP5, ACSL1, ACSM3, ACSS2, ACTA2, ADGRG1, ADGRL4, ADH1A, ADH1B, ADH1C, ADIG, ADM, AHCYL1, AK2, ALAS1,
ALDH1L1, ALDH2, ANK3, ANKRD13A, ANKRD2, ANXA11, ANXA4, ANXA6, APCDD1, APMAP, APOC1, AQP4, ARHGAP6, ARPC5, ARPP19, ASNS, ASPH, ASPN, ATAD3A, ATAD3B, ATAD3C, ATOX1, ATP1A2, ATP1B1, ATP6V0E1,
BCAR3, BCAT2, BCKDHA, BGN, BSCL2, BTG3, BZW1, CA3, CA4, CALML4, CASQ2, CAST, CATSPER2, CCN3, CCND2, CD59, CD68, CDO1, CEBPA, CENATAC, CES1, CES1P1, CHPT1, CIBAR1, CIDEA,
CIDEC, CLIC4, CLMN, CLTA, CLUH, CMPK1, COASY, COMT, COQ8A, CORO1B, COX6A1, COX8A, CRIP1, CTDSPL, CTTN, CUL4B, CYB5B, CYB5R3, CYP2F1, CYP2F2P, CYTH1, DAP, DAP3, DBI, DBNDD2,
DDT, DDTL, DDX46, DGAT1, DGAT2, DHRS11, DHRS4, DHRS4L1, DHRS4L2, DUSP7, E2F8, ECHS1, EGLN3, ELN, ENC1, ENPP2, EPB41L2, EVC, EXOC6, EZH1, F2R, FADS1, FAH, FBXO9, FEN1,
FIBIN, FIP1L1, FLNC, FNDC1, FOXO1, FXYD5, FXYD6, FXYD6P3, G6PD, GALT, GLUD1, GLUD2, GLUL, GM2A, GNA13, GNMT, GOT2, GPT, GPX8, GRAMD1A, GSTA1, GSTA2, GSTA3, GSTA5, GSTK1,
GSTZ1, GUCD1, GYS1, GYS2, H2AC18, H2AC19, H2AC20, H3-3A, H3-5, H3C13, H3C14, H3C15, HACD2, HIBADH, HIPK1, HPD, HSD17B12, HSPB1, HSPB7, IDH1, IDH2, IDH3B, IDNK, IFITM1, IFITM2,
IFITM3, IGF2, IGFBP4, INCA1, INPP5K, IVD, KCNJ8, KMT2A, KYAT3, LAMP2, LGALS3, LIPE, LMCD1, LMNA, LMOD2, LPL, LRG1, LRP1, LTN1, MAP2K3, MAP3K6, MAP4K3, MC2R, MEG3, MGLL,
MGST2, MGST3, MID1IP1, MMP2, MPZL2, MRAP, MRPL28, MRPL41, MRPS35, MT1X, MT2A, MTCH2, MVD, MYH3, MYL12A, MYL12B, MYO1B, NAT9, NEDD4, NINJ1, NNMT, NNT, NRAP, NUDT16, NUDT7,
ODF2, ORM1, ORM2, ORMDL3, OSBPL1A, PCBD2, PCK1, PDE8A, PDLIM1, PEX16, PEX3, PGP, PHB2, PHKA2, PHLDB1, PHYH, PHYHD1, PHYKPL, PIK3R1, PITPNM1, PLA2G12A, PLIN4, PMM1, PMP22, PNN,
PNPLA2, POSTN, PPP1R14B, PPP2CA, PRDX2, PRDX4, PRG4, PRKD1, PRODH, PSAT1, PTGIS, PXMP2, PYGL, RAB11FIP5, RAB34, RAMP2, RBCK1, RBP4, REEP5, RETN, RHOA, RIPOR1, RPS6KA3, S100A10, S100A4,
SDF4, SDHAF1, SELENBP1, SEMA7A, SERHL, SERHL2, SERPINA3, SFXN1, SH2B2, SH3BGRL3, SIN3B, SLC1A3, SLC1A5, SLC24A3, SLC25A10, SLC25A35, SLC25A5, SLC2A1, SLC38A3, SLC41A1, SLC43A3, SLCO3A1, SLN, SMARCD2, SMTNL1,
SORBS1, SPG21, SPOCK2, SPTAN1, ST3GAL5, STX2, SULT1A1, SULT1A2, SULT1A3, SULT1A4, TAGLN2, TANGO2, TF, TGFBI, TGM2, TGOLN2, TIMP4, TMED2, TMEM176B, TNFRSF1A, TNS1, TNS2, TNXA, TNXB, TOMM20,
TPR, TST, UBQLN1, UCP2, UGT1A1, UGT1A10, UGT1A3, UGT1A4, UGT1A5, UGT1A6, UGT1A7, UGT1A8, UGT1A9, UVRAG, VEGFD, VIM, VIPAS39, WBP1, WFDC21P, YWHAB, ZNF318, ZNF638, ZNRF2
